Organism: Homo sapiens
Source: Enrichr library RummaGEO DrugPerturbations 2025
Set type: genes differentially expressed after treatment with a drug or compound
Resource: https://rummageo.com/

Up-regulated or higher (425):
AARS1, ABAT, ABCA5, ABCD3, ABHD4, ACAD10, ACD, ACOT9, ADA2, ADARB1, ADM2, ADORA2A, AGO4, AKAP13, ALDH2, ALOX5AP, ANAPC16, ANO9, ANXA2, ANXA6, APBB1, APBB2, APOL6, AQP3, ARHGAP18,
ARHGAP29, ARHGEF10, ARHGEF11, ARHGEF39, ARSA, ARSG, ASCC1, ASNS, ASS1, ATF4, ATF5, ATP7A, AZIN2, B3GAT1, B4GALT1, BACH2, BBS2, BCL11A, BCL2L11, BLTP1, BTG2, BTK, C1D, C1R, C2CD2,
CADPS, CAPN5, CARD8, CARMIL1, CARS1, CASP9, CBX4, CCDC159, CCNG2, CCNL2, CCR9, CD1C, CD38, CD5, CD79A, CD96, CDK19, CES3, CHAC1, CHRNA3, CHST15, CLIC4, CLSTN3, CLU, COL6A1,
COL6A2, COMMD6, CORO2A, CPA4, CREB3L2, CSRNP2, CTNNA1, CTSG, CTSO, CTTN, DAPL1, DDIT4, DDX60, DDX60L, DGCR6L, DHDDS, DMXL1, DNAJB2, DNASE1, DOCK5, DOK4, DPYSL2, DSCAM, DUSP10, DUSP4,
DUSP6, DYSF, DZIP3, EDEM1, EFCAB14, EGFL7, EIF1, EIF3F, EIF3L, ELMO2, EML4, ENOX1, ENPP1, EPG5, EPHX2, ERAP1, ERC2, ERGIC3, ERN1, ERP29, ERV3-1, FAM107B, FAM219B, FAM241B, FAT1,
FBN1, FLVCR2, FMN1, FNBP1, FOSL2, FOXB1, FRMD4B, FYN, GAB2, GARS1, GDAP1L1, GDPD5, GM2A, GNAO1, GNG2, GNS, GOLGA6L9, GOLGB1, GPCPD1, GPRASP1, GPRASP2, GRAMD1C, GRB10, GRN, GSTM2,
H1-0, H2AC6, H6PD, HACE1, HERPUD1, HEXA, HID1, HLA-A, HLA-B, HOXB7, HS1BP3, HSD17B11, IARS1, ICOSLG, IDH1, IFFO2, IFIT3, IGBP1, IGSF3, IGSF9B, IL16, IL17RD, IL17RE, IL21R, IQGAP3,
IQSEC1, IQSEC3, IRF2, IRS2, ITGA2, ITGA3, ITGA6, ITGAE, ITGAL, ITK, ITM2C, JAK1, JCAD, JDP2, JOSD1, KAT6B, KBTBD11, KCNH8, KCTD7, KIAA0319L, KIAA0513, KIAA1549, KIF1B, KIF21B, KLF14,
KLF3, KRT2, KRT3, KRT72, KRT73, KSR1, LAIR1, LAPTM5, LDLR, LDLRAD4, LETMD1, LGALS3BP, LMO2, LOC102724560, LOXL1, LRIG1, LRP10, LYRM9, MANBA, MAP1LC3B, MAP2K6, MBNL2, MBTPS1, MEF2D, MEST,
MFAP4, MFGE8, MICAL1, MICAL2, MICALL2, MIDEAS, MINDY1, MLC1, MPPE1, MST1R, MUSK, MX1, MX2, MYO1G, MYRF, NCKAP1L, NCOA7, NCOR2, NDRG1, NFATC1, NIBAN1, NIPAL3, NPC2, NR3C1, NRBP2,
OGA, OGT, PABPC1, PACS2, PALLD, PARP14, PARVG, PCBP3, PCK2, PCNX2, PDCD4, PDE10A, PDE4B, PDE4D, PDLIM7, PHGDH, PIK3C2B, PLAAT4, PLCB2, PLCH1, PLCH2, PLCL1, PLEC, PLEKHA2, PLEKHF1,
PLEKHG1, PLXND1, PNKD, POU2F2, PPP1R16B, PPP1R9B, PRKAR1A, PRKCB, PRKCE, PRKCQ, PSAT1, PTCH1, PTK2B, PTPN14, PTPRC, PTPRE, PTPRJ, PTPRM, PTPRN2, PXDN, PXK, QPRT, RAB37, RAB3D, RAB3GAP1,
RALB, RAP1GAP2, RAPGEF2, RBM38, RCAN3, RENBP, RGS1, RGS16, RIMS3, RIPK4, RIPOR2, RNF125, RNF185, RPL13A, RPL3, RPL30, RPS4X, RSAD2, RTN4, S100A10, S1PR1, SAMD9L, SARS1, SBF2, SCRN1,
SEL1L, SEMA3G, SERINC3, SERPINB9, SESN2, SH2D2A, SH3TC1, SLA2, SLC14A1, SLC16A2, SLC16A6, SLC2A3, SLC43A1, SLC67A1, SLC6A9, SLC7A11, SLC7A3, SLFN5, SMARCD3, SMIM29, SMOX, SMPD1, SMPD3, SMTN, SNX20,
SPNS3, SPOCK2, SPRED2, SPTLC2, SRGN, SSR2, ST3GAL5, STAT2, STAT4, STIMATE-MUSTN1, STK17B, STX16, SV2A, SYNE1, SYNJ2, SYTL1, TAPBPL, TAS2R13, TBC1D16, TDRD7, TENT5C, TES, TGFBR1, TIMP1, TLR9,
TM6SF1, TMC6, TMEM154, TMEM260, TMEM63A, TMEM71, TNFRSF14, TNIK, TOM1L2, TOX, TPT1, TRAF3IP2, TRAF5, TRANK1, TREML2, TRIB2, TRIB3, TRIM3, TRIM66, TRO, TRPV2, TSC22D3, TSHZ3, TTC24, TTYH2,
UBA7, UBE2H, UBXN10, ULBP1, USP18, VEGFA, VLDLR, VPS13C, VPS39, WARS1, WDFY1, WDR11, WIPF1, WIPF2, WIPI1, XAF1, YPEL1, YPEL5, YWHAZ, ZC3H6, ZNF211, ZNF395, ZNF496, ZNF641, ZSWIM5

Down-regulated or lower (678):
ABCF2-H2BK1, ACAA2, ACBD6, ACTL6A, ADH5, ADSL, AEN, AFF1, AFG3L2, AHSA1, AIMP2, AIRIM, AK1, AK2, AK8, AKAP1, AKT1S1, ALDH18A1, ALG3, ALG5, ALKBH8, AMMECR1, ANAPC1, ANAPC5, ANP32A,
ANP32B, ANXA1, APBB1IP, APEX1, ARMC10, ARPC5L, ASF1A, ATIC, ATL2, ATP1B3, ATP2A2, ATP5F1A, ATP5F1B, ATP5F1C, ATP5MC1, ATP5MC3, ATP5MG, ATP6V0A2, ATP6V1B2, ATXN10, BAG1, BAG2, BAHCC1, BAZ1A, BAZ1B,
BCL11B, BFAR, BMS1, BRI3BP, BRIX1, BYSL, BZW2, C1QBP, CACYBP, CALM1, CAMK4, CANX, CAPRIN1, CARS2, CBFB, CCAR1, CCDC117, CCDC138, CCDC86, CCNE2, CCNJ, CCT2, CCT3, CCT4, CCT5,
CCT6A, CCT7, CCT8, CD1E, CD2, CDC123, CDC25A, CDC26, CDC6, CDCA7L, CDK12, CDK13, CDK2AP1, CDK6, CDV3, CEBPZ, CENPX, CFDP1, CHCHD3, CHKA, CIAO2A, CLNS1A, CLSPN, CMSS1, CNBP,
CNOT9, CNPY2, COA1, COA4, COA7, COASY, COG2, COPB2, COPS3, COX5A, CRY1, CSDE1, CSTF1, CTNNAL1, CTPS1, CYP27B1, DARS2, DCAF1, DCTPP1, DDI2, DDX1, DDX10, DDX18, DDX23, DDX24,
DDX27, DDX39B, DDX3X, DDX46, DDX47, DDX56, DESI2, DFFA, DHX15, DHX33, DHX37, DHX9, DIMT1, DKC1, DLAT, DLGAP3, DNAAF3, DNAJA1, DNAJA2, DNAJB6, DNAJC2, DNAJC5, DNAJC7, DNAJC8, DONSON,
DUT, DYNLL1, EARS2, EBNA1BP2, EFNB2, EFTUD2, EIF2AK1, EIF2B3, EIF2B4, EIF2S1, EIF3A, EIF3B, EIF3I, EIF3M, EIF4A1, EIF4G1, EIF4G2, EIF4G3, EIF5AL1, ELOA, ENAH, ENO1, ERH, ERLIN1, ETF1,
EXO1, EXOC4, EXOSC3, EXOSC7, EXOSC9, EZH2, FAM162A, FAM168B, FAM216A, FARSB, FBL, FDXACB1, FEN1, FIP1L1, FKBP11, FKBP1A, FKBP4, FOXO3B, FRG1, FTSJ1, GALNT2, GART, GBE1, GEMIN5, GEMIN6,
GGA2, GHITM, GINS1, GLDC, GLO1, GLRX3, GMPS, GNG4, GNL2, GNL3, GNL3L, GOLGA8A, GOT2, GPATCH4, GRID1, GRPEL1, GRSF1, GSPT1, GSTO1, GTF2I, GTF3A, GTF3C4, GTF3C6, GTPBP4, HAUS2,
HBS1L, HDAC1, HDAC2, HDDC2, HEATR1, HIRA, HIVEP3, HMGA2, HMGN1, HNRNPA2B1, HNRNPC, HNRNPF, HNRNPK, HNRNPL, HNRNPM, HNRNPU, HSP90AA1, HSP90AB1, HSPA14, HSPA4, HSPA5, HSPA8, HSPA9, HSPD1, HSPE1,
HSPH1, IARS2, ICMT, ID2, IFNAR2, IFRD1, IGLL1, IKZF3, IL7R, ILF2, IMPDH2, INTS13, IPO4, IPO5, IPO9, ISG20L2, ISM1, ISOC1, ITGB1BP1, ITPRIPL1, IWS1, JPT2, KARS1, KCNG3, KDM1A,
KHDC4, KHDRBS1, KIF20A, KPNB1, LAP3, LARS1, LDHA, LDHB, LDLR, LEO1, LIN9, LRPPRC, LRRC28, LRRC59, LSG1, LSM12, LTV1, LYAR, MAGT1, MAPK6, MAPRE1, MARS2, MAT2A, MBD4, MCCC2,
MCM10, MCM4, MDM2, MED10, MED20, MED27, METAP1D, METTL16, METTL8, MEX3A, MFAP1, MIURF, MIX23, MLLT11, MORC2, MORF4L1, MRM3, MRPL11, MRPL15, MRPL20, MRPL21, MRPL3, MRPL35, MRPL41, MRPL49,
MRPL50, MRPS15, MRPS23, MRPS35, MRPS5, MRPS7, MRPS9, MRRF, MRTO4, MSH6, MTAP, MTCH2, MTDH, MTHFD1, MTPAP, MTREX, MYB, MYC, MYO19, NAA15, NAA20, NAA25, NAA50, NANOS1, NAP1L4,
NASP, NAT10, NCAPH, NDUFAB1, NDUFAF2, NETO2, NIP7, NLN, NLRP2B, NME1, NMT1, NNT, NOL10, NOL11, NOL7, NOLC1, NOM1, NOP10, NOP14, NOP16, NOP56, NOP58, NOPCHAP1, NPEPPS, NPM1,
NSMAF, NSUN2, NUDC, NUDT5, NUP153, NUP155, NUP205, NUP88, NUP93, NUS1, NUTF2, OGFOD1, OLA1, OPA3, ORC6, OTUD4, PA2G4, PAICS, PANK1, PAPOLA, PARK7, PCBP2, PCID2, PCNA, PDGFC,
PDHA1, PDSS1, PFDN6, PGAM4, PGK1, PGRMC1, PHB1, PHF23, PHF5A, PIGW, PIP5K1A, PITRM1, PLEKHB2, PLIN4, PM20D2, PMEPA1, PNN, PNO1, POLA1, POLD3, POLE3, POLR1A, POLR1B, POLR1D, POLR1E,
POLR2B, POLR2H, POLR3D, PPA1, PPIA, PPIF, PPIL1, PPP2R1B, PPY, PRDX1, PRDX3, PRDX5, PRELID1, PRKDC, PRMT5, PRPF3, PRPF38B, PRPS2, PSMA1, PSMA5, PSMA6, PSMA7, PSMB1, PSMB2, PSMC1,
PSMC2, PSMD1, PSMD11, PSMD13, PSMD14, PSMD2, PSMD7, PSME3, PSME3IP1, PSME4, PTCD3, PTGES3, PTMA, PTP4A2, PTRH2, PUM3, PUS7, PWP1, PXYLP1, QRSL1, QTRT2, RABEPK, RAD23B, RAG1, RAI1,
RAN, RANBP1, RBM33, RBMX2, RBX1, RCC1, REPS1, RFC2, RFC4, RHOA, RIOK1, RIOX2, RNASE1, RNASE7, RNASEH1, RPF1, RPF2, RPIA, RPL14, RPL36AL, RPL7L1, RPN1, RPS26, RRM1, RRM2,
RRP12, RRP1B, RRS1, RSL1D1, RSL24D1, RTCB, SAAL1, SATB1, SBDS, SCAF4, SCCPDH, SDE2, SEC11C, SEH1L, SELENOI, SELL, SEPTIN2, SERBP1, SET, SF3A3, SF3B3, SFPQ, SFXN4, SHQ1, SKA3,
SLBP, SLC20A1, SLC25A17, SLC25A19, SLC25A21, SLC39A7, SLC43A3, SLC5A6, SMAD3, SMARCC1, SMC1A, SMU1, SND1, SNRNP27, SNRNP40, SNRPA1, SNRPC, SNRPD2, SNRPD3, SNW1, SNX5, SOD1, SOD2, SORD, SOX4,
SOX5, SPATA13, SRFBP1, SRI, SRMS, SRP72, SRPK1, SRPK2, SRPRB, SRRM1, SRSF1, SRSF2, SRSF9, SSBP2, SSRP1, STIP1, STT3A, SUPT16H, SUPT4H1, SUPV3L1, SUSD4, SZRD1, TAF1A, TAF2, TAGLN2,
TARDBP, TASP1, TBC1D5, TBCA, TBL1XR1, TBL2, TCF12, TCP1, TDG, TDP1, TFDP1, TFDP2, TFRC, THEMIS, THRAP3, TIMCC, TIMM17A, TIMM23, TIMM8B, TIMM9, TM7SF3, TMED10, TMEM106C, TMEM131L, TMSB4X,
TOMM22, TOMM40L, TOMM5, TOMM6, TPI1, TPM3, TRIAP1, TRUB2, TSHR, TSR1, TTLL4, TUBGCP4, TWNK, TXN2, TXNDC5, TXNL4A, TXNRD1, U2AF1, UBE2D2, UBE2G1, UBE2I, UBE2L3, UBTF, UBXN8, UFD1,
UMPS, UNG, UQCR11, UQCRFS1, URB2, USP32, USP39, USP49, USP7, UTP11, UTP14A, UTP18, UTP25, UTP4, UTP6, VCP, VDAC1, VDAC2, VDAC3, VKORC1L1, VTA1, WASF1, WBP11, WDR12, WDR3,
WDR36, WDR4, WDR43, WDR46, WDR74, WDR77, WDR82, XPO5, XRCC5, XRCC6, XRN2, YBX1, YRDC, YTHDC1, YWHAE, YWHAG, YWHAH, YWHAQ, YY1, ZBTB11, ZCCHC2, ZFP91, ZNF207, ZNF37A, ZNF608,
ZNHIT6, ZPR1, ZWINT

Set: GSE182680,GSE182683 7 V 6 DEXAMETHASONE HUMAN
Study: GSE182680, GSE182683
